RAF1_overexpression_220_GSE42964
Homo sapiens, Enrichr library Kinase Perturbations from GEO

Study: GSE42964
Set type: genes differentially expressed after knockdown, knockout, mutation or overexpression of the named gene
Resource: http://www.ncbi.nlm.nih.gov/geo/

Up-regulated or higher (300):
SGSH, CSF1, CHDH, MAP1LC3A, RGS9BP, MYOD1, TTTY7, CGB3, MAP4K1, NELL2, OR2T35, C2CD4C, C19orf38, DKFZp451B082, LGI4, LST1, FKBP14, PCSK1N, CYP4Z1, PLA2G4C, SLC24A3, ANKS1A, COL1A2, AMHR2, ZNF16,
SNORD27, LOC220729, KRTAP9-3, CMIP, DRD4, MICU3, ZNF280D, FGB, TTTY19, CPNE7, NIPSNAP3A, TMEM107, GPX7, TNFRSF18, TUBA4B, PNPLA3, SPRY1, POFUT2, SRSF10, CYTIP, TCP10L, TTTY6, TCEA3, SLCO2A1, GNAI2,
COL15A1, MISP, HM13, RNF2, RPS6KA6, FBLN5, DKK2, IRF6, VSX1, SPACA9, NUDT4B, FAM167B, P4HTM, OR1E2, TAOK2, LINC00597, SLIT2, AAK1, DUSP3, ADCY6, LINC00676, LOC100129434, DAND5, SLC16A14, SPANXC,
TRPM3, HSF4, SEMA6D, CBX3, CCIN, COL6A2, PALM, CLEC1B, TIMP2, TM4SF19, FBXO9, IFT122, ZXDC, MAP3K5, PDGFB, IFNA4, CDKN2D, DPYS, LINC00674, F11-AS1, DBH, ALDH4A1, GRIN2D, MTCL1, LIN54,
SERAC1, C3orf22, EP400P1, CLDN20, KLHL27, DCAF12L1, KAZN, SHANK2, KRABD2, GLB1L, AMER1, NOVA1, CFAP300, KCNJ4, PDXDC2P, LOC100507195, PRKACA, IQCH, SIGLEC12, TRO, ERMAP, ARRDC2, MPZ, HDGFL1, GPR176,
WHAMM, CACYBP, EMILIN3, PLCE1, IRAG1, CRELD1, CYP19A1, TTTY2, PRB3, PRKN, MSI1, ARHGAP11B, OR2C1, GPNMB, ACCSL, HYAL1, COL7A1, PSMB9, NR6A1, SEPTIN5, MRGPRX3, OR6C75, LY6H, LOC401312, LEF1,
PMS2P2, ARNT, LATS2, KIF19, GLP2R, OR10G7, RTKN, MESD, LCN8, OR56B1, DNMT3B, MVB12B, DEFB136, TUFT1, PCDHB6, LGSN, NRIP2, CFB, GSTA1, SOWAHA, KIR2DS4, INMT, MROH5, GRIN3A, LOC102724874,
HLA-H, OR10H4, PLTP, GOLGA6L1, LOC102723617, GFRA1, METTL18, PLD6, ZNF180, NRF1, AJUBA, C14orf39, SLC6A16, RFPL2, CDH26, TMEM44, BAGE4, PDE7A, TIGD6, REPS2, C9orf85, SREK1IP1, SLIRP-OT1, ZACN, RRAS2,
PRMT2, HOXA2, HS3ST3B1, C5orf46, MATK, MGA, TMC3, ACADL, ERBB3, LOC101926892, RTL8C, DSP, RABL2B, ALKBH4, SLC19A2, ZSWIM4, COL23A1, MADCAM1, HGFAC, TAPBPL, LINC01498, HLA-F, CHIA, FAM43A, ANKS6,
CYP4B1, SEMA4C, INHBC, RBMXL1, RHOD, ECM1, FAM209B, FUNDC1, RNLS, FBLN2, LINC01053, SUCNR1, ACSF3, PDC, MS4A14, SNORD31, ARHGAP17, FCGRT, RABL6, NOX1, C11orf65, ASCL1, IL10, PRRG4, GSDMB,
SHISA3, MYBPC3, XAF1, MSI2, DNAI4, LINC00570, PLEKHB2, DMKN, OR5P2, CFAP52, CYP7B1, ABCC3, KLK9, PXK, IFIT3, GRM4, POTEA, ABCA12, ZNG1F, CD74, AGL, TFAP2C, TCF15, ABHD18, ACADVL,
SEPTIN12, EBI3, EQTN, BEX4, LRRC14B, SPARCL1, SEPTIN4, CPXM1, LIAT1, FOXL1, TRIM13, GPR52, PRKCZ, INGX, KLRD1, MAOA, SLCO6A1, PROM1, ARHGAP26, MAGEA9, FRMD5, CDR1, OSM, NME7, C5

Down-regulated or lower (300):
AARD, ABCG2, ABTB3, ACADSB, ACOT11, ACSBG2, ACSM2B, ADCYAP1R1, AKAP8, AKR1C2, AKR1C6P, AMFR, AMY2A, ANKRD20A4P, ANKRD22, ANXA10, AOC2, AP1S3, AP2M1, APBA1, APBB2, ASB17, ATMIN, ATP13A3, ATP6V1G3,
ATXN7L3B, AVPR1B, BCORL1, BORCS5, BSND, C1orf87, C9orf72, CAMKV, CCDC18, CCDC184, CCDC66, CCRL2, CD79A, CDC14A, CDCP1, CELF2-AS2, CEP97, CFAP92, CFC1, CHAT, CLDN7, COL11A2, COL4A6, CPN1, CRIPTO3,
CSF3R, CSH2, CSRNP1, CST4, CX3CR1, CXCL11, CYP2S1, CYP4F11, DCTN1, DDC, DDR2, DEFB106A, DGKD, DMPK, DMRTB1, DPY19L2, DSCR4, EHMT1, EIF4G1, EPB41, EPHA5, ETNPPL, EVPL, EWSR1, FAM24A,
FCN3, FERMT1, FGD6, FHL2, FNDC1, FZD7, GAK, GALR1, GATAD1, GGTLC1, GMFG, GOLGA8IP, GP6, GPR162, GPSM2, GRID2IP, GRM3, GSTTP2, GTF2E1, GUCY1A1, H2AC6, HBE1, HCN2, HES2, HLX,
HOXB9, HPN, HPSE, HYAL2, IFT88, IGF2, IGLL1, IL12RB2, IL27RA, IRF2, KCNC4, KCNJ1, KIAA0319, KIAA1191, KIAA1549, KIF16B, KIR3DL3, KLC1, KLHL32, KLK6, KRT38, KRTAP1-3, KRTAP10-9, KRTAP5-6, KRTAP9-8,
LAMB3, LBX1, LHCGR, LIG4, LINC00052, LINC00251, LINC00309, LINC01038, LINC01091, LINC01213, LINC01291, LINC01509, LMO1, LMTK1, LNX1, LOC100506787, LOC101927310, LOC101927410, LOC101927549, LOC101928134, LOC101929172, LOC102467213, LOC284379, LOC340090, LPAR1,
LRRC36, LYVE1, MAGEC3, MALAT1, MAPK8IP3, MAPKAPK5, MARS2, MEF2C-AS1, MEIS3, MMP12, MRPS30, MTMR8, MTNR1A, MVP, MXRA8, MYL3, NAALADL2-AS2, NAGA, NCKAP5, NDRG1, NEXMIF, NKX6-2, NUP98, OLIG1, OMG,
ONECUT2, OR10A2, OR10G3, OR10J3, OR2T8, OR4N5, OR5K3, P2RX2, PABPC1L2B, PARD3B, PARP3, PARP8, PAX6, PCSK2, PDE2A, PENK, PFKFB2, PGLYRP2, PIK3CG, PLEKHA7, PLIN1, PLSCR3, PLXNA2, POMP, PPFIA2,
PRAP1, PRDM1, PRDM14, PRLH, PRR15, PSG4, PSMD2, PSPN, PTK2B, PTP4A3, QPCT, RAB39B, RAB7B, RAD17, RASGRP4, RASSF5, RBFOX1, RBFOX3, RBM48, REDIC1, RFPL4B, RHCG, RIPOR1, RIPPLY2, RIT2,
RORA, RPL10A, RPL13AP20, RUNX1, SACK1C, SAMM50, SCML4, SCN9A, SCNN1B, SERPINA11, SFTPA1, SH2D3C, SH3GL2, SHBG, SLA, SLC17A5, SLC18A1, SLC20A1, SLC26A7, SLC26A9, SLC2A3, SLC5A11, SMAD1, SMC5, SMCO2,
SMYD1, SNORD107, SPATA31A7, SPMIP6, SPMIP8, SPP1, SPRY4, SSX4, STBD1, STC1, STEAP3, STK32A, SWT1, SYT7, TAS2R20, TAS2R3, TBCE, TBX5, TDRD6, TERT, TFCP2L1, TFF3, TGM5, TIAL1, TIGD1,
TLN1, TLR6, TMEM38A, TNRC6A, TP53INP2, TPD52L2, TPO, TPSAB1, TRIO, TTPAL, TUBB4A, UNC79, UTP14A, VIP, VNN3P, VPS13B, WDR35, XAGE5, XCL1, ZNF33A, ZNF587, ZNF639, ZNF654, ZNF781, ZSCAN9
